Gene list: CPC019 PC3 6H-BRD-K30523950-10.0
Species: Homo sapiens
Database: Enrichr library LINCS L1000 Chem Pert
Set type: genes differentially expressed after treatment with a drug or compound
Resource: https://clue.io/

Up-regulated or higher (24):
- ADCY2 (adenylate cyclase 2)
- ZNF79 (zinc finger protein 79)
- ZNHIT2 (zinc finger HIT-type containing 2)
- CCHCR1 (coiled-coil alpha-helical rod protein 1)
- ICOS (inducible T cell costimulator)
- ADH5 (alcohol dehydrogenase 5 (class III), chi polypeptide)
- NR0B1 (nuclear receptor subfamily 0 group B member 1)
- ITSN1 (intersectin 1)
- RREB1 (ras responsive element binding protein 1)
- PLXNA1 (plexin A1)
- ZNF783 (zinc finger protein 783)
- PPP1R14B (protein phosphatase 1 regulatory inhibitor subunit 14B)
- NOTCH1 (notch receptor 1)
- ADRA1A (adrenoceptor alpha 1A)
- ASB4 (ankyrin repeat and SOCS box containing 4)
- IL16 (interleukin 16)
- NR0B2 (nuclear receptor subfamily 0 group B member 2)
- IL27RA (interleukin 27 receptor subunit alpha)
- ARHGAP28 (Rho GTPase activating protein 28)
- BAZ2A (bromodomain adjacent to zinc finger domain 2A)
- SLC38A6 (solute carrier family 38 member 6)
- ZNHIT6 (zinc finger HIT-type containing 6)
- ZNHIT3 (zinc finger HIT-type containing 3)
- IL21R (interleukin 21 receptor)

Down-regulated or lower (13):
- ARHGEF6 (Rac/Cdc42 guanine nucleotide exchange factor 6)
- ADGRB1 (adhesion G protein-coupled receptor B1)
- ZNF862 (zinc finger protein 862)
- EIF4EBP1 (eukaryotic translation initiation factor 4E binding protein 1)
- ADAM28 (ADAM metallopeptidase domain 28)
- TSR3 (TSR3 ribosome maturation factor)
- GABRA4 (gamma-aminobutyric acid type A receptor subunit alpha4)
- XPO7 (exportin 7)
- INTS3 (integrator complex subunit 3)
- RMC1 (regulator of MON1-CCZ1)
- AURKA (aurora kinase A)
- CYB5B (cytochrome b5 type B)
- FMO2 (flavin containing dimethylaniline monoxygenase 2)
